cinchonine-2789
Homo sapiens, Harmonizome dataset CMAP Signatures of Differentially Expressed Genes for Small Molecules

Set type: small molecule perturbation
Association: gene-small molecule associations by differential expression of gene following small molecule perturbation
Measurement: gene expression by microarray

Increased expression (98):
- CRELD1 (CRELD disulfide isomerase 1)
- MDM2 (MDM2 proto-oncogene)
- FGA (fibrinogen alpha chain)
- DPYSL4 (dihydropyrimidinase like 4)
- CYP1B1 (cytochrome P450 family 1 subfamily B member 1)
- MFGE8 (milk fat globule EGF and factor V/VIII domain containing)
- PLAAT2 (phospholipase A and acyltransferase 2)
- NCR2 (natural cytotoxicity triggering receptor 2)
- PEX14 (peroxisomal biogenesis factor 14)
- HDAC7 (histone deacetylase 7)
- HBEGF (heparin binding EGF like growth factor)
- KRT6B (keratin 6B)
- FMO5 (flavin containing dimethylaniline monoxygenase 5)
- ONECUT2 (one cut homeobox 2)
- SLC41A3 (solute carrier family 41 member 3)
- CABIN1 (calcineurin binding protein 1)
- ZNF175 (zinc finger protein 175)
- BAIAP3 (BAI1 associated protein 3)
- EXD3 (exonuclease 3'-5' domain containing 3)
- CYLD (CYLD lysine 63 deubiquitinase)
- TTC9 (tetratricopeptide repeat domain 9)
- ATRNL1 (attractin like 1)
- PBX2 (PBX homeobox 2)
- CD22 (CD22 molecule)
- SLC16A5 (solute carrier family 16 member 5)
- KAT6A (lysine acetyltransferase 6A)
- CACNA1H (calcium voltage-gated channel subunit alpha1 H)
- ZNF37BP (zinc finger protein 37B, pseudogene)
- MAP4 (microtubule associated protein 4)
- HNF1B (HNF1 homeobox B)
- ING1 (inhibitor of growth family member 1)
- SDC2 (syndecan 2)
- JPT2 (Jupiter microtubule associated homolog 2)
- CD8A (CD8 subunit alpha)
- PBXIP1 (PBX homeobox interacting protein 1)
- CD34 (CD34 molecule)
- DNAI4 (dynein axonemal intermediate chain 4)
- MRC2 (mannose receptor C-type 2)
- KAZALD1 (Kazal type serine peptidase inhibitor domain 1)
- VAMP1 (vesicle associated membrane protein 1)
- TOP3B (DNA topoisomerase III beta)
- LAPTM5 (lysosomal protein transmembrane 5)
- RNF19B (ring finger protein 19B)
- ZBTB40 (zinc finger and BTB domain containing 40)
- TRMT9B (tRNA methyltransferase 9B (putative))
- FGFR1 (fibroblast growth factor receptor 1)
- CTSF (cathepsin F)
- CD53 (CD53 molecule)
- IL17RC (interleukin 17 receptor C)
- RNF39 (ring finger protein 39)
- MLLT10 (MLLT10 histone lysine methyltransferase DOT1L cofactor)
- SLC35E2A (solute carrier family 35 member E2A (pseudogene))
- DEPDC5 (DEP domain containing 5, GATOR1 subcomplex subunit)
- CHRNA3 (cholinergic receptor nicotinic alpha 3 subunit)
- OVGP1 (oviductal glycoprotein 1)
- ZNF76 (zinc finger protein 76)
- DCBLD2 (discoidin, CUB and LCCL domain containing 2)
- EXOC7 (exocyst complex component 7)
- HSD17B14 (hydroxysteroid 17-beta dehydrogenase 14)
- PRF1 (perforin 1)
- SHOX2 (SHOX homeobox 2)
- ARNT (aryl hydrocarbon receptor nuclear translocator)
- SPINK2 (serine peptidase inhibitor Kazal type 2)
- SLC35D1 (solute carrier family 35 member D1)
- NR4A1 (nuclear receptor subfamily 4 group A member 1)
- PPP2R5B (protein phosphatase 2 regulatory subunit B'beta)
- ZCCHC24 (zinc finger CCHC-type containing 24)
- C5AR1 (complement C5a receptor 1)
- MAPK8IP3 (mitogen-activated protein kinase 8 interacting protein 3)
- HMOX1 (heme oxygenase 1)
- BTD (biotinidase)
- SNCG (synuclein gamma)
- ERAP1 (endoplasmic reticulum aminopeptidase 1)
- PADI1 (peptidyl arginine deiminase 1)
- COQ8B (coenzyme Q8B)
- DLX2 (distal-less homeobox 2)
- TBC1D2 (TBC1 domain family member 2)
- WHRN (whirlin)
- NDOR1 (NADPH dependent diflavin oxidoreductase 1)
- MMP3 (matrix metallopeptidase 3)
- PLA2G4C (phospholipase A2 group IVC)
- APLP2 (amyloid beta precursor like protein 2)
- C2orf68 (chromosome 2 open reading frame 68)
- NPY4R (neuropeptide Y receptor Y4)
- THTPA (thiamine triphosphatase)
- LINC03124 (long independently transcribed non-coding RNA 3124)
- PTK2B (protein tyrosine kinase 2 beta)
- REPS1 (RALBP1 associated Eps domain containing 1)
- RUNX1 (RUNX family transcription factor 1)
- ICA1 (islet cell autoantigen 1)
- DNAJA4 (DnaJ heat shock protein family (Hsp40) member A4)
- ST3GAL5 (ST3 beta-galactoside alpha-2,3-sialyltransferase 5)
- ZMYND8 (zinc finger MYND-type containing 8)
- TRPV1 (transient receptor potential cation channel subfamily V member 1)
- PFKFB2 (6-phosphofructo-2-kinase/fructose-2,6-biphosphatase 2)
- MAPK8 (mitogen-activated protein kinase 8)
- ZNF695 (zinc finger protein 695)
- SDF4 (stromal cell derived factor 4)

Decreased expression (99):
A1CF, ACSF2, ALAS1, ATP6V0A4, BAP1, CAMK1, CDK3, CEMIP, CENPO, CIC, CLDN15, CPPED1, CYP2J2, DEAF1, DGAT1, EPHX2, ERCC4, FAM184A, FCHO1, FLCN, FRAS1, GABRB2, GAMT, GAS2, GIT1,
GRTP1, GSTT4, GTF2H3, GUSBP3, H1-3, H1-4, H2AC14, H3C6, HERC5, HLA-J, HOXA4, HYAL1, IL17RA, INPP1, INPP5J, IPPK, KCNK12, LINC00597, LZTR1, LZTS3, MAP6D1, MFSD11, MMP15, MRM1, MRPL41,
MT1H, NBEAL2, OR12D2, PCOTH, PIGQ, PITPNM1, PLXNA3, POLL, POTEKP, RALGPS2, RNF126P1, RNF31, RPL23AP32, RSPH14, SCRN3, SIRAL2, SIRT6, SLC16A10, SMARCD3, SP1, SPON2, SUZ12P1, SYT17, TAOK1, TEP1,
TFRC, TMSB15A, TNKS2, TOR4A, TUBA3C, TUBA3D, UBQLN4, USB1, VEGFC, VEZT, WDR33, XRCC2, ZBTB33, ZBTB6, ZCWPW1, ZFTRAF1, ZNF160, ZNF329, ZNF532, ZNF551, ZNF639, ZNF652, ZNF665, ZNF804A
